Organism: Homo sapiens
Source: Enrichr library HDSigDB Human 2021
Set type: gene signatures collected for Huntington's disease research
Resource: https://www.hdinhd.org/

Genes (39):
- H2AC8 (H2A clustered histone 8)
- COPS3 (COP9 signalosome subunit 3)
- POLR2H (RNA polymerase II, I and III subunit H)
- COPS6 (COP9 signalosome subunit 6)
- ERCC6 (ERCC excision repair 6, chromatin remodeling factor)
- POLR2J (RNA polymerase II subunit J)
- UVSSA (UV stimulated scaffold protein A)
- EP300 (EP300 lysine acetyltransferase)
- DDB1 (damage specific DNA binding protein 1)
- POLR2B (RNA polymerase II subunit B)
- POLR2L (RNA polymerase II, I and III subunit L)
- NEDD4 (NEDD4 E3 ubiquitin protein ligase)
- XAB2 (XPA binding protein 2)
- TP53 (tumor protein p53)
- POLR2C (RNA polymerase II subunit C)
- H2AC20 (H2A clustered histone 20)
- COPS5 (COP9 signalosome subunit 5)
- COPS7A (COP9 signalosome subunit 7A)
- COPS7B (COP9 signalosome subunit 7B)
- CREBBP (CREB binding lysine acetyltransferase)
- H2AC7 (H2A clustered histone 7)
- POLR2J2 (RNA polymerase II subunit J2)
- MDM2 (MDM2 proto-oncogene)
- POLR2K (RNA polymerase II, I and III subunit K)
- POLR2D (RNA polymerase II subunit D)
- POLR2J3 (RNA polymerase II subunit J3)
- USP7 (ubiquitin specific peptidase 7)
- POLR2G (RNA polymerase II subunit G)
- H2AC4 (H2A clustered histone 4)
- GPS1 (G protein pathway suppressor 1)
- POLR2I (RNA polymerase II subunit I)
- COPS2 (COP9 signalosome subunit 2)
- HMGN1 (high mobility group nucleosome binding domain 1)
- POLR2F (RNA polymerase II, I and III subunit F)
- POLR2A (RNA polymerase II subunit A)
- POLR2E (RNA polymerase II, I and III subunit E)
- ERCC8 (ERCC excision repair 8, CSA ubiquitin ligase complex subunit)
- COPS4 (COP9 signalosome subunit 4)
- COPS8 (COP9 signalosome subunit 8)

Set: Nucleotide Excision Repair Step 1B: Transcription Coupled NER Recognition CHDI110
